Azathioprine-0.5 uM in DMSO-Rat-Primary rat hepatocytes-0.67d
Rattus norvegicus, Enrichr library DrugMatrix

Set type: genes differentially expressed in rat or human cells and tissues after a compound
Resource: https://ntp.niehs.nih.gov/drugmatrix/

Up-regulated or higher (304):
Pdlim1, Selenop, Mgst1, Atp2b1, Psma4, Ostf1, Paics, Rpl12, Palm2akap2, Eef1g, Lamtor4, Rps19, Samd9, Orm1, Csde1, Cnppd1, Ccdc86, Yme1l1, Dio3, Psmd13, Copz1, Map3k12, Bach1, Ifit3, Sdhb,
Nsa2, Nit1, Rps17, Sox4, Anxa2, Psmd3, Rps7-ps20, Apoa2, Sod2, Ptgr1, Sec22b, Oxa1l, Kti12, Septin2, Sptbn1, Plcg1, Prph, Mtpn, Btg2, Psmb3, Mrps18b, Hrg, Srrm2, Klf4, Isca2,
Klf6, Eef1b2, Eif3g, Dot1l, Eif4a1, Mgat4b, Mob1a, Eef2, Ube2g1, Pon1, Ube2b, Fcgrt, Tnpo3, Nrbp1, Apoa1, Cyp3a23-3a1, Ndfip1, Tmed7, Rbm25l1, Npm1, Cnn2, Mrto4, Apoe, Jup, Ang,
Rpl6, Grn, Dsp, Zfp219, Pum1, Rsl1d1, Nlgn2, Acy1, Utp4, Ybx1, Cyp2c11, Cpne3, Cfl1, Mtdh, Rps15, Npepl1, Pdlim5, Mif, Cox17, Lamtor1, Fkbp1a, Steap3, Anapc2, Myadm, Anp32a,
Nap1l1, Irf7, Mrpl43, Wdfy1, Tpt1, Daam1, Ddx24, Tor1a, Ndufs2, Pgam1, Gpr21, RGD1561181, Rai14, Srxn1, Eif4g2, Glrx3, Cdc42, Lamp2, Ehd4, Nbn, Atp6v0b, Cldn3, Chst10, Ccng1, Swi5,
Prodh2, Mag, Fyttd1, Slc35f5, P4ha2, Etf1, Ctsl, Dhrs1, Agt, Manba, Ero1a, Tubb5, Rpl29, Rhoa, Wdr12, Frk, Rnaset2, Tor1aip1, Rab11a, Psmc4, Psen1, Eif3a, Mrpl18, Psmd4, Mrpl45,
Tsc22d2, Usp18, Yae1, Pfdn2, Ndrg1, Cycs, Stx4, Acta2, Usf2, Ces1c, Map2k5, Rbm3, Zwint, Pdrg1, Tnfrsf12a, C9, Med1, Tacr1, Glmp, Cdv3l1, Rab8b, Ctdsp1, Utp3, Tbca, Rbbp7,
Rps3a, Phb2, Rpl39, Pts, Cct2, Mrps5, Apoc1, Sars1, Banf1, Lsr, Cyp3a18, Cox7b, Rps5, Pgap2, Pnrc1, Dkc1, Ppp3ca, C17h6orf62-ps1, Trex1, Furin, Gpx2, Trim28, Ndufb8, Glod5, Serping1,
Serpina3m, Hddc2, Dgat2, Hspb8, Hspa8, Popdc2, Papola, Cnih4, Anapc5, Prelid1, Eif4e2, Tmem50a, Btf3, Hectd1, Arl6ip5, Cdkn1a, Ipo7, Slpi, Slc3a2, Jtb, Tmem205, Cideb, Pmm2, Sert1, Clcn1,
Adipor2, Tob2, Fbxo7, Psmd12, Nedd4, Slc2a1, Tars1, Cyp2c6, Akr1a1, Rnh1, Il6st, Slc7a9, Pgls, Spop, Stat3, Prdx1, Anapc11, RGD1309362, Pmpca, Cisd2, Psmc2, Desi2, Katnbl1, Slc17a5, Arhgef12,
Bloc1s2, Alb, Rpl35a, S100a10, Eml2, Galnt2, Prr13, Kdm5b, Rpl32, Apol9a, Ppp3r1, Mapk6, Fabp1, Itgb1, Psme4, Tuba1b, P2ry2, Dnajc3, Adora3, Tsn, Kmt5a, Phlda3, Brms1, Tecpr1, Fetub,
Pigr, Wbp1l, Rpl10, Lgals3, Cyp26b1, Mpp1, Abi1, Cldnd1, Anxa5, Qki, Fgb, Creg1, Rab11fip5, Rsad2, Tprg1l, Rpl23, Pabir1, Rps10, Ccnt2, Pelo, Ran, Nupr1, Sdcbp, Ywhah, Lcn2,
Psmc1, Hmox1, Psmb7, Arpc1b

Down-regulated or lower (296):
A2m, Abcb11, Abhd2, Acaa2, Acadl, Acads, Acta1, Adi1, Adtrp, Ahcy, Akr7a3, Aldh3a2, Ankrd13c, Arl2bp, Arl8b, Asgr1, Atg12, Atp5f1c, Atp5mc2, Atp5mc3, Atp5pb, Atp6ap2, Babam2, Bcap31, Bcas2,
Bri3, C13h1orf115, C1h11orf98, C1qbp, C2, C4bpb, Ca3, Cacybp, Calm2, Calm3, Canx, Carhsp1, Cavin3, Ccdc47, Cd1d1, Cd63, Cdc50a, Cdh1, Cdh17, Cebpd, Cept1, Cert1, Cfi, Cib1, Cidea,
Cisd1, Clp1, Clu, Cnn3, Cnp, Coa5, Commd8, Comt, Copb2, Cops9, Cp, Cpb2, Creld2, Cryab, Cstb, Ctsf, Cxcl1, Cyb5a, Cyp1a2, Cyp2c22, Cyp51, Ddx50, Ddx54, Decr1, Degs1,
Dnaja2, Dnajc9, Dstn, Dusp3, Dync1i2, Ebpl, Echdc1, Ei24, Eif2b4, Eif5, Enc1, Enpp3, Ephx1, Ethe1, Fads1, Fkbp11, Fth1, Gadd45a, Gbe1, Gc, Gdi2, Glod4, Glul, Gpnmb, Grpel1,
Gstm1, Gsta3, Gstp1, Gstt3, Hadh, Hcfc1r1, Herc4, Herpud1, Hmgn1, Hmgn3, Hnrnpa1, Hnrnpm, Hp, Hprt1, Hsbp1, Hspa5, Hspe1, Idi1, Immt, Ip6k1, Itih3, Itih4, Kgd4, Pnp, Lage3, Lamp1,
Lamtor2, Ldha, Ldhal1, LOC100910973, Ltap1, Lurap1l, Lypla2, Lyplal1, Mal2, Maob, Marchf6, Mfge8, Mgmt, Mpc1, Mrfap1, Mrpl15, Mrpl16, Mrpl28, Mrps12, Mrps23, Mrps30, Mrps31, Mrps33, Mrps35, Mrps7,
Mtarc2, Myh9, Ndufa3, Ndufa5, Ndufb11, Nfe2l2, Nherf1, Ninj1, Nipsnap3a, Nme2, Nqo1, Nsdhl, Ola1, Osgin1, Parp16, Pcbp1, Pdcd6ip, Pecr, Pfdn1, Pfdn5, Pgap6, Pgk1, Pitpnb, Pold4, Pon2,
Ppfibp1, Ppp2cb, Prdx4, Proc, Psma2, Psma5, Psma6, Psmb10, Psmb9, Psmd6, Psme2, Ptpn11, Rab5if, Rack1, Rarres2, Rbm10, Rbm39, Rbm8a, Rbp1, Rbpms2, Retsat, RGD1564906, RGD1565157, Rnase4, Rnf128,
Rnf130, Rnf181, Rnf5, Rpl10a, Rps11, Rps20, Rps8, Rpsa, Rraga, Rrp7a, Sar1b, Sdf2l1, Sec11a, Sec11c, Selenbp1, Selenof, Selenoh, Serbp1, Serpina10, Serpina3n, Sh3bgr, Shfl, Skap2, Slain2, Slc22a1,
Slc25a10, Slc38a2, Slc40a1, Snrnp27, Snrpel1, Snw1, Snx3, Sod1, Sorbs1, Ssr2, Stbd1, Stmn1, Sub1, Sult1a1, Sult1e1, Sumo3, Tagln, Tagln2, Tardbp, Tceal8, Tceal9, Tcp1, Tgif1, Tgm2, Timm8a1,
Tm4sf4, Tmbim6, Tmed10, Tmem134, Tmem147, Tmem176a, Tmem256, Tmem97, Tomm22, Tpm4, Tram1, Trappc1, Trir, Tsen34, Tspan3, Ttc1, Ttc13, Ttc19, Ttn, Tubb4b, Txn1, Txnl4b, Uba2, Ubl3, Ugdh,
Ugp2, Uqcrc2, Urod, Use1, Uso1, Vamp5, Vangl1, Vdac2, Vdac3, Vegfa, Vmp1, Vps9d1, Wbp2, Wfdc2, Xpo7, Ybx3, Yipf1, Zfand6, Zfc3h1, Zfp36l1
